CAY10683
Homo sapiens, Harmonizome dataset DeepCoverMOA Drug Mechanisms of Action

Link: https://pubchem.ncbi.nlm.nih.gov/compound/72946782
Set type: drug perturbation
Association: gene-small molecule associations by differential expression of gene following small molecule perturbation
Measurement: protein expression by mass spectrometry

High expression (100):
- KMT2B (lysine methyltransferase 2B)
- SLC41A3 (solute carrier family 41 member 3)
- DNAH12 (dynein axonemal heavy chain 12)
- ADCY10 (adenylate cyclase 10)
- PIP (prolactin induced protein)
- ZNF564 (zinc finger protein 564)
- CHST7 (carbohydrate sulfotransferase 7)
- TMEM63C (transmembrane protein 63C)
- TRAK2 (trafficking kinesin protein 2)
- SGCE (sarcoglycan epsilon)
- CNTLN (centlein)
- MVK (mevalonate kinase)
- RPGR (retinitis pigmentosa GTPase regulator)
- CBX7 (chromobox 7)
- CPEB3 (cytoplasmic polyadenylation element binding protein 3)
- GREB1 (growth regulating estrogen receptor binding 1)
- ZNF776 (zinc finger protein 776)
- RTL8C (retrotransposon Gag like 8C)
- MTG1 (mitochondrial ribosome associated GTPase 1)
- MFAP3 (microfibril associated protein 3)
- IER5 (immediate early response 5)
- ALG3 (ALG3 alpha-1,3- mannosyltransferase)
- NIPA2 (NIPA magnesium transporter 2)
- UVRAG (UV radiation resistance associated)
- SPEG (striated muscle enriched protein kinase)
- KLHL23 (kelch like family member 23)
- KIAA0930 (KIAA0930)
- MED30 (mediator complex subunit 30)
- KCTD20 (potassium channel tetramerization domain containing 20)
- LAMA1 (laminin subunit alpha 1)
- FAM161A (FAM161 centrosomal protein A)
- LPIN1 (lipin 1)
- UHMK1 (U2AF homology motif kinase 1)
- DNAH6 (dynein axonemal heavy chain 6)
- LRFN3 (leucine rich repeat and fibronectin type III domain containing 3)
- TSPAN9 (tetraspanin 9)
- MMGT1 (membrane magnesium transporter 1)
- CTTNBP2 (cortactin binding protein 2)
- ANKRD39 (ankyrin repeat domain 39)
- TYW2 (tRNA wybutosine-synthesizing protein 2)
- DNPEP (aspartyl aminopeptidase)
- WSB1 (WD repeat and SOCS box containing 1)
- MARCHF7 (membrane associated ring-CH-type finger 7)
- FMNL1 (formin like 1)
- CRTC3 (CREB regulated transcription coactivator 3)
- C9orf72 (C9orf72-SMCR8 complex subunit)
- LIN37 (lin-37 DREAM MuvB core complex component)
- DESI2 (desumoylating isopeptidase 2)
- HAL (histidine ammonia-lyase)
- TNFRSF21 (TNF receptor superfamily member 21)
- DNAH5 (dynein axonemal heavy chain 5)
- DDX46 (DEAD-box helicase 46)
- MEST (mesoderm specific transcript)
- SGSH (N-sulfoglucosamine sulfohydrolase)
- NFATC3 (nuclear factor of activated T cells 3)
- STEEP1 (STING1 ER exit protein 1)
- SLC7A6OS (solute carrier family 7 member 6 opposite strand)
- RAB36 (RAB36, member RAS oncogene family)
- ERVMER34-1 (endogenous retrovirus group MER34 member 1, envelope)
- KCTD12 (potassium channel tetramerization domain containing 12)
- ULK1 (unc-51 like autophagy activating kinase 1)
- FOXO1 (forkhead box O1)
- DIXDC1 (DIX domain containing 1)
- LGALSL (galectin like)
- GALNT13 (polypeptide N-acetylgalactosaminyltransferase 13)
- FAM86B2 (family with sequence similarity 86 member B2)
- SLC1A3 (solute carrier family 1 member 3)
- FARP2 (FERM, ARH/RhoGEF and pleckstrin domain protein 2)
- ZUP1 (zinc finger containing ubiquitin peptidase 1)
- SHROOM3 (shroom family member 3)
- CCDC170 (coiled-coil domain containing 170)
- ACTL8 (actin like 8)
- VSIR (V-set immunoregulatory receptor)
- PLEKHA6 (pleckstrin homology domain containing A6)
- ZRANB1 (zinc finger RANBP2-type containing 1)
- B4GALNT1 (beta-1,4-N-acetyl-galactosaminyltransferase 1)
- ZNF335 (zinc finger protein 335)
- ROGDI (rogdi atypical leucine zipper)
- PCBP4 (poly(rC) binding protein 4)
- CCNE2 (cyclin E2)
- FANCE (FA complementation group E)
- PPT2 (palmitoyl-protein thioesterase 2)
- RPUSD1 (RNA pseudouridine synthase domain containing 1)
- AMD1 (adenosylmethionine decarboxylase 1)
- MYH6 (myosin heavy chain 6)
- ZNF236 (zinc finger protein 236)
- TYSND1 (trypsin like peroxisomal matrix peptidase 1)
- ZNF408 (zinc finger protein 408)
- ZDHHC8 (zDHHC palmitoyltransferase 8)
- FBXL3 (F-box and leucine rich repeat protein 3)
- MKRN4P (makorin ring finger protein 4, pseudogene)
- ZDHHC21 (zDHHC palmitoyltransferase 21)
- SIPA1L2 (signal induced proliferation associated 1 like 2)
- MPHOSPH9 (M-phase phosphoprotein 9)
- DEDD (death effector domain containing)
- LENG9 (leukocyte receptor cluster member 9)
- HAPSTR1 (HUWE1 associated protein modifying stress responses)
- ALG13 (ALG13 UDP-N-acetylglucosaminyltransferase subunit)
- CTDSPL (CTD small phosphatase like)
- CARD10 (caspase recruitment domain family member 10)

Low expression (100):
LRP1, DEPDC7, B9D1, JARID2, SLC35F2, SIAH2, TMSB10, C7, ARHGEF4, NRP1, ZBTB45, YJU2B, ATG4D, ITGA7, FBXL8, SYCP1, RNF145, MAP4K4, B3GNT3, PPP1R2, TNFAIP3, SIDT2, ZNF532, SERPINE1, DCLRE1B,
ATP6V1F, AASDH, TENT5A, VSIG10, KLHDC8B, HMBOX1, FTH1, IKBKG, PCDH1, TBC1D14, STON2, MZT2A, EPN3, TICAM1, FBXL20, ARHGEF19, BLOC1S3, HYKK, MED10, BBS1, TMEM39A, IGFBP5, PPP1R2B, FICD, FSTL3,
TMEM67, GDF15, POLR2J, SDHAF4, TIMP3, ERO1B, AP5S1, H6PD, OPA3, CD47, RNASET2, TPM4, BSDC1, VPS37C, DPY19L2, TLCD3A, RNF126, COL11A1, KPNA5, DNAJB9, CDC26, AGTRAP, DCBLD1, TAF10, NEDD8,
GLRX, MCRIP2, FBLIM1, NDRG1, MID1IP1, ANKRD13B, KMT5C, LSM11, ZC3H12A, SNCA, PSAP, RAP1B, CPE, MLXIPL, BTBD3, C18orf32, MED8, DPP4, DUSP22, ABHD17C, ICA1, ADIRF, GLCCI1, C4BPA, ADIPOR1
